Set: AA-24-UO04_10uM
Species: Homo sapiens
Database: Harmonizome dataset NIBR DRUG-seq U2OS MoA Box Gene Expression Profiles
Description: Dose=10uM, 3-(1-methylpiperidin-4-yl)-1H-indol-5-ol, HTR1E agonist;HTR1F agonist targeting HTR1E, HTR1F (Novartis, 2438)
Link: https://pubchem.ncbi.nlm.nih.gov/compound/2438
Set type: drug perturbation
Association: gene-drug perturbation associations by differential expression of gene following drug perturbation
Measurement: gene expression by RNA-seq

Increased expression (26):
RPS18 RPS16 MYL2 GNG5 RPL18A SPCS1 MAGED1 SRMS RRP9 IDH3B URGCP-MRPS24 RPS14 APEH TMEM147 KRT81 AURKAIP1 ZNF90 HNRNPH3 ATOX1 TUBA3C COL12A1 LGALS1 PSMC3 ZNF592 TUBB
YDJC

Decreased expression (100):
RGL2, RPS6, DYNLL1, SMIM10L1, RPL12, COX7C, PDCD6IP, RPL23, LAPTM4A, LRRC42, SMPD4, ASDURF, MORN4, GPT2, YBX3, RPS3A, TMEM98, RPL26, TPST1, SURF4, UBR7, RPSA, SRP19, UQCRH, CALM2,
DDX10, IFT122, CDK2AP2, ANXA5, RPS8, DNAJA1, NDUFB4, NMT2, IARS2, SLC7A6, TOMM7, COX6C, TBC1D2, IAH1, KRT10, PIF1, SPC25, EIF1, FTH1, INKA2, PPIF, MTHFD2, ZNF853, STOML2, KHDC1,
ERH, SEC14L1, HNRNPA1, MATR3, TM9SF4, CHD1L, CASK, JPT1, CNN3, RPL11, PLCE1, GPN1, EIF4A2, TSG101, RPL4, IFNGR1, RPL19, PRELID1, SPARC, NADK2, METAP2, BCL11B, HRNR, GNAS, NENF,
PRPF39, MAST3, RPS4X, TARDBP, PFDN5, STK17A, YBX1, RPS15A, RCN1, CYFIP1, POLR1A, RPL36A, PCNT, ARMCX3, RPL7A, EIF3H, ID1, MNAT1, EEF1D, OCIAD1, TOMM20, RPS23, FEZ2, TUBE1, CDK4
